Organism: Homo sapiens
Source: Enrichr library Sciplex Drug Perturbation Signatures 2025
Set type: genes differentially expressed after treatment with a drug or compound
Resource: https://jaspar.elixir.no/

Up-regulated or higher (500):
ERP44, MDM4, PDLIM5, GOLGA8B, GNPTAB, STX7, AP4S1, PDSS2, RHOBTB3, TRAPPC10, ATG7, VRK2, PCDH9, RBM28, PRKDC, CDK5RAP2, TET1, ZCCHC17, NR6A1, HBS1L, NCOA4, MARCHF7, MAP3K14, SLC16A1, TMEM154,
MINDY3, PRAME, EMC1, TMEM165, ABL2, IKBIP, ARHGAP6, FADS2, TTLL10, PRMT2, ARHGEF2, TMEM156, SCAND3, BAZ1A, DOT1L, ELP4, PIK3CA, INTS10, HERC1, ANK1, TXNRD1, FARS2, FAT1, YY1, GMPS,
GPBP1L1, PTK2, DYNC1H1, ZDHHC17, ORAI2, RSU1, CDC42BPA, KANSL1, NAA15, RTN3, CD2AP, UBE2E3, AHI1, CYRIB, CHD6, MDC1, TBC1D23, TRPS1, IL6ST, ZFAND6, EXPH5, SMURF1, NOLC1, NCAPG2, ITGAV,
WNK1, TUBGCP4, MACO1, ATAD2, SLC6A4, BRD4, CLYBL, CUX1, MICU2, PPP1R12B, ELAVL1, SPG7, FNDC3B, ZNRF1, TMEM135, RCC1, PIGN, MED13L, LTBP1, VRK3, ATF7IP2, WDR59, SLC30A7, ACTN1, ESRRB,
AHDC1, KCNAB2, TPT1, CPEB4, LRIG2, SCN9A, PTPN18, LMAN1, TNFRSF10B, UBE2G1, CALU, SRMS, SLC39A14, FAM13B, SKP1, OGFOD1, CRADD, KLHL20, MNAT1, ARID4B, TRNAU1AP, SEC31A, TTC28, SMARCC1, USP6NL,
PPP1R9B, ADGRL1, FKBP5, VDAC3, RPL14, KIAA0232, UQCRC1, EIF2S2, TUSC3, SPAST, PITPNB, SUCO, CEP350, HNRNPC, USP14, MEF2C, ABCA3, DYNC1I2, ANKRD27, ABCC1, SPTBN1, STK38, GTSF1, BRI3BP, SFT2D2,
TMEM120B, SMG7, CYSTM1, KCNQ5, NUP133, LARP1B, ARL6IP6, GABPB2, GOSR1, MECP2, LEPROT, COP1, RAB10, ZHX3, ILF3, HSPA4L, ST8SIA6, FBXO42, FBXO34, ACTR3C, MADD, CNTNAP2, SNX29, DGUOK, PPM1E,
PFKP, HEATR5B, NUCB2, GOLGA4, NUP62, ERO1B, TNRC6B, CEP85L, NRF1, TRAK1, UBXN7, FER, LRRC41, BRIP1, PHGDH, RNF34, PEAK1, PSMD5, LCORL, FRYL, NASP, SAMD8, RANBP2, CLIC4, CNOT4,
IGSF1, UBR3, SIRAL2, RAB6A, FANCC, AGPAT3, HOMER1, FLOT2, RNF213, MAU2, R3HDM2, CWC27, PHLPP1, DEK, NGLY1, MAN1A1, IARS1, PDPR, RPL23A, DDX10, PCNT, ESYT2, NFE2L1, KIF18B, SNAP23,
CAPZB, PRKAR2B, NMT2, PTPN4, CELF1, CDC73, UGGT2, RNF126, OLA1, EMC7, BCR, KNTC1, PHTF2, P4HA1, WWP1, ZNF586, ASH2L, PPFIA1, RNF121, HSDL2, NDC1, AMOTL1, RPS16, DEPDC5, FBXL17,
USP34, PSEN1, NOL8, RYBP, CYTH3, RPL13A, ARID1A, RFX7, LSM1, KIF13A, STXBP3, MTDH, BMPR1A, PPP2CB, LUC7L, ADAM17, CHD1L, PKM, HYCC2, CARM1, CNBP, CD163L1, BDP1, PRELID2, INTS7,
NAMPT, JUP, AGAP3, WDR36, USP3, SFXN5, USP54, FAM107B, MASTL, CBL, JPT1, PPP2R5C, KCMF1, STXBP4, DHDDS, EFCAB14, RAB18, MGST3, HS2ST1, HECTD1, MEF2A, PICALM, RPL37, ZNF652, SRSF4,
AGAP1, SMCHD1, PIGC, RORA, MEIOB, TLK2, DDX1, CANX, UIMC1, PDE8A, CHD4, CHD1, HERC4, SLC11A2, SAE1, STK26, MARCHF6, GMCL1, ANXA11, LONP1, KPNA4, RUNX1, PDS5A, CCNY, SMC3,
TLK1, NKTR, MYH10, VPS8, MELK, RAI14, RAP1B, HYCC1, NUP205, DOCK2, CAVIN1, IMMT, FAM13A, AVL9, PDIA5, LUZP1, ARHGAP35, XPO6, WDSUB1, MAP3K2, CLOCK, TBK1, STMN1, ATP2C1, MED15,
TBL1X, PSMB2, DPY19L1, CMIP, BTBD7, FHIT, GFM1, PIP5K1A, ADGRB3, NDUFV3, PARP1, ZNF638, SMYD3, STX2, PRP4K, WWC2, PRRC2B, VPS54, GNAQ, EIF3B, ACIN1, ANO10, GNB1, WDR3, LRCH3,
CSTF3, VCL, MAP7D1, TTC17, SMAD2, PFKFB4, PIEZO1, TBPL1, EHBP1, NFAT5, RSBN1, XPO1, ATM, MRPL42, MAPKAPK2, MRPS27, GOLGA2, HNRNPLL, USP47, ACTR3, PUM3, PRPF8, LRBA, MLLT10, LPAR5,
TRAM1, RPL32, COA1, PSME3IP1, SLC38A2, SLC6A6, KMT2C, RLF, CHD9, SSX2IP, POLR3A, TANGO2, NFATC2IP, BMP2K, RPL15, FAM184A, CEP170, AHCYL1, STIL, PAFAH1B2, RNF111, KIF13B, CHPT1, RNF24, RAB8B,
RPS21, SLC6A8, SLC27A5, AKIRIN1, TBC1D14, FAM120A, ASXL1, CAPZA2, RAD17, SMURF2, XPNPEP3, NF1, SNX14, MAPK1, ZNF83, UBE2J2, KYAT1, EVI5, PRKCSH, SNX4, RSRP1, MTMR14, NPEPPS, ABHD18, GNPDA1,
RAB28, SOD2, CNKSR3, SORBS1, NOSIP, VTA1, CUL1, ZNF804B, MIMS1, NUFIP2, RAP1A, ESCO1, STRBP, UTRN, NR2C2, ARL13B, CTSB, RPS6KB1, FOXP1, HBE1, MYEOV, SESN2, KLHL24, TRIM56, SCMH1,
RPS8, RNF168, EPC1, WASL, TBX18, SPPL2B, MIB1, CDCP1, SUZ12, SMC4, TNRC18, RICTOR, CSMD1, DCUN1D1, DSCAM, TBC1D5, TCAIM, MYLIP, TANK, JARID2, UBE2K, MAP1B, ZFC3H1, MFSD12, SETD1B

Down-regulated or lower (499):
MYSM1, YES1, SENP6, PTEN, KIF20B, ZNF609, DCAF1, PRMT3, COMT, DAPK1, YLPM1, DSTYK, ADAMTS14, MAPDA, ZMYND8, UVRAG, TMEM123, SSH2, SEC63, ABHD2, ABCC4, STRN, CAPN2, DCAF12, DNA2,
ZNF785, TTC21B, RPS29, ZC3H7A, PCGF5, CDKAL1, CEP85, MYCBP2, FDFT1, LARS2, ARID1B, USP24, WDR70, ASPM, FGF13, TANGO6, AOPEP, STAT5A, LYRM4, CWF19L2, UBR1, TOMM20, SND1, SON, IGF2R,
CTDSPL, DNHD1, CTNNA1, TYK2, GTF2IRD1, TNKS, SCARB1, PLCL1, CABIN1, CCT3, GORASP2, COLGALT2, PSMA1, PSMB1, GABRG3, RDX, LMBR1, ZNF621, GDI2, ACBD6, DNAJC6, WWOX, PTRH2, ADAM10, TFCP2,
MOB1B, PPARD, LIMS1, IGF1R, DDI2, MVD, GTPBP10, PIK3CB, SCD, MTPN, SETD2, BAZ2A, RPL37A, RHOT1, YY1AP1, ZNF292, PPM1F, ESD, SSB, PLD3, RPLP0, PMS1, LPCAT3, AP2A1, PBRM1,
RARS1, KRT8, UBE2L3, COX4I1, ACSL4, ADARB1, PRKRIP1, GTF2F2, DMTF1, SH3D19, NRDC, PRRC2C, EPB41, SGMS1, MYT1, VCP, GPC5, ENSA, STXBP5, PPP2R2A, TNFRSF8, SEMA4B, PAXBP1, PRKAR2A, KLHL23,
DNAJC7, TAF3, MRRF, CCDC57, RPS24, PXDN, ATP11C, HMGA1, DNAJC5, TWSG1, SEC11A, ARCN1, PSMA4, TBC1D22A, UBE4B, TNPO3, THSD4, SLC2A3, PKIB, ZKSCAN1, GRIN2D, MRTFA, DCHS2, TBCD, MPRIP,
ESRRA, ZNF207, HIP1, MACF1, IQGAP2, NCBP1, AKAP11, GRB2, TAF2, MAN1A2, THRAP3, PITPNA, AK2, AFG3L2, WSB1, SEPTIN9, ROCK2, SACK1H, PPP3CB, SLTM, ICA1, PIK3C2A, SHPRH, RBM20, MARCHF3,
RABGAP1L, TNIK, SIL1, TBL1XR1, MAP3K20, MBNL1, TNFRSF10A, IDH2, NSRP1, LSM14A, PKN2, ZC3H3, RAB3GAP1, MUSK, MED27, CLIP1, POU2F1, CCDC88A, ALDH1A2, CNTN5, ELP2, PABPC1, SLC25A37, PCBP2, CYBA,
SLC25A3, TERF1, OTUD7B, ARPC2, FBXL13, SPRED2, TAF1D, CNOT1, PSMA5, MAPK14, BCL2L13, PLCD1, COMMD10, BID, NMRAL1, STK24, TTC27, STRN3, CARD11, GSE1, OAZ1, PHC3, SORT1, NPM1, SNAPC3,
NUDT5, SLC7A6, PIBF1, TRIT1, ITFG1, SPPL2A, PKP4, GATAD2A, NCALD, BCAS3, HSP90AA1, CDC14A, WRN, STAG2, USP42, ATAD5, HBG1, METTL8, TMEM192, ARPC1B, TM9SF4, TNPO2, VPS35, EDARADD, MICAL2,
ZCCHC7, TYW1, FAF1, EIF5B, SLC38A1, RHOH, ZFR, UBE4A, RNF216, MORF4L2, ORC3, ITGA5, IQGAP1, ABCA7, EIF4G1, TASOR2, GAPDH, ZNF789, GYPE, GBE1, FOSL1, AP2M1, PAFAH1B1, ZMYM1, TRIP11,
RAB11FIP3, PSME4, H3-3B, DIAPH1, CEP295, SREBF2, HIPK2, RABL6, RNF149, RPS7, SPIRE1, MTR, RPS18, APLP2, ZDHHC5, MAP2K5, AARS1, GANAB, RBBP6, LOC112694756, SLC25A33, DCAKD, GOT2, CDK19, USP48,
RREB1, TIMP1, ATAD2B, SDHB, LRRC8B, MAP3K4, PAAF1, YWHAB, FKBP15, PIP4K2A, ZFYVE9, MKNK2, PLCB1, ZNF106, TRA2A, SPTLC2, PDCD10, GSTCD, SMARCA5, AFG2A, THADA, TMEM50B, AGO3, KDM5A, LONP2,
RAB27A, LTAP1, SMG6, CCNT2, SEC13, ST3GAL2, VMP1, TJP1, DSG2, CLASP2, H2BC8, RC3H2, FUT8, AAK1, ANKRD13C, CENPP, TFR2, DPP8, HMGCR, CKAP5, CRKL, AMBRA1, TMX3, NCAPG, LMAN2L,
TMC6, CCT4, KRT19, NFIA, ACTN4, CNOT9, HSPA9, CTNNBIP1, DNAJC11, CHORDC1, HMMR, POM121, IPO8, ANAPC5, ECHDC1, SCAP, SAMSN1, PPP1R21, KDM5B, PRMT5, VPS13B, SPG11, PCSK7, ARRB1, KIF14,
AP2B1, SLC3A2, XKR3, PHIP, ABL1, HDLBP, RALGDS, TAF15, NAP1L1, PIF1, PRKCA, NSMCE2, EIF2B3, SLC25A21, TTC7B, ATP5F1C, NCAM2, MCAM, IMMP2L, S100PBP, SKIC3, KMT2E, CSNK1A1, XPO5, TCF12,
MBOAT2, MAP3K5, IDE, FXR1, KIF2A, CFLAR, CAP1, CHCHD3, SEC24D, ZDHHC14, RPL27A, VPS13C, HBG2, RAPGEF1, TPR, H2AC6, DNAJC1, HLCS, IPO9, INTS9, NEK1, LIMA1, ZRANB3, XYLB, KAT2B,
DENND1A, ANK3, RFWD3, RPL12, TPM3, PPP2R5E, NLRP1, RHD, SRPK2, ATXN7L1, SET, DDX52, CSTPP1, PTH2R, KLHDC10, PPA2, TRAP1, CDK8, CENPK, DDX54, MTIF2, MYB, XRRA1, SACK1A, DDX46,
KAZN, SS18, ARHGAP18, MFN2, ATF6, RPN2, RAD23A, CENPF, TGFBR3, MAST4, TADA3, XRCC5, KIF4A, EXT1, KRIT1, ITGB3BP, HERC2, KPNA1, SLC25A13, DCTN4, MKLN1, STARD4, SETX, RESF1, CAPZA1,
MCF2L2, BTRC, RFC2, SPATC1L, ERCC6, FDPS, MAPK8, UBL4A, COTL1, PPME1, EXOC4, GART, UCHL5, BCL2L1, JMJD1C, HP1BP3, PKD1, SCAI, PTP4A2, FAM178B, MICU1, CRTC3, NCOA2, RPL3

Gene list: K562 JNJ-26854165 100NM 24H
